CPC014 HT29 6H-m9948-10.0
Homo sapiens, Enrichr library LINCS L1000 Chem Pert

Set type: genes differentially expressed after treatment with a drug or compound
Resource: https://clue.io/

Up-regulated or higher (71):
CCL25, IFT81, SLC3A2, AKAP9, CCND2, BSPRY, BCLAF1, PPP1R14B, EPOR, DPF2, KLHL21, CEP68, CAPN10, ZNF586, TCERG1, SSTR3, SATB1, HTR5A, TCF12, NREP, SNAPC3, LMBR1L, C5, EPN2, PCLAF,
EZH1, RFPL2, CLU, HSPH1, HOMER2, GNAS, DICER1, PHGDH, DPM2, CIB2, SLC22A1, HSP90B1, ERC2, DCHS1, MIA2, RPL31, RFX1, CNTN1, CDHR1, C1orf35, POLG2, AP1M2, PGRMC1, ENSA, HNF4G,
MPC2, ERLIN1, SLC14A2, CEP72, JPT2, PODXL, SLC30A10, CRB1, SYNGR3, PLXDC1, PLXNA1, CLN8, ARIH1, IGHM, CYP51A1, DKK3, IL21R, AKAP8L, SPN, COL11A2, SH3BP5

Down-regulated or lower (24):
CARMIL1 CDC42BPA DRD1 HIF1A TEAD3 DCAF16 NCK2 DHRS2 COLQ RASGRP2 NRF1 COPS8 GFPT1 GPRASP3 FLJ42627 DOCK6 RASGRF1 ADRA1A NOS3 AGL CD7 COPS7B EBP HDAC6
